Gene list: CPC005 VCAP 24H-ly-294002-10.0
Species: Homo sapiens
Database: Enrichr library LINCS L1000 Chem Pert
Set type: genes differentially expressed after treatment with a drug or compound
Resource: https://clue.io/

Up-regulated or higher (34):
ABCA5 ABCA6 ADCYAP1 ARHGAP26 BEX4 BTBD1 CEP135 CLPP CXXC1 ETHE1 HFE KAT7 KHDRBS3 KIF15 MAP2K2 MEIS3P1 MRPL33 MTMR7 NBR1 NCR3 NPAS1 NPAS2 PLCB3 POLR1HASP PRY
RASGRP2 TMEM230 ZNF839 ZNF84 ZNF93 ZNRF4 ZP2 ZPBP ZRSR2

Down-regulated or lower (18):
PLEKHH3, NPM3, AMZ2, ANKRD36BP2, FRZB, FUBP1, TIMM17B, GATA3, HUS1, RREB1, CDC42EP1, ARHGAP28, ITGB4, NQO2, PLS3, PRX, SERPINB13, SPINK2
